PARP12
Homo sapiens, CM4AI KOLF21J CRISPRi Gene Perturbation Atlas, Harmonizome

Up-regulated genes (226):
ACER1, ACKR5, ACTB, ADAM20, ADGRA1, AGTR1, ALDH3A1, ALX1, ANKRD34C, ARID3B, ARL6, ARSF, ARSI, ASGR2, ATF5, B3GNT8, BCL2L15, BIRC3, BMP8B, BTC, BTG4, C11orf16, C19orf85, C20orf204, C6,
C7orf33, CATSPERT, CBLIF, CCDC116, CCDC40, CCR7, CD48, CD6, CEACAM21, CEP295NL, CFAP184, CIDEA, CIMIP2C, CKAP4, CKB, CLEC7A, CNST, CNTN2, COL5A1, COXFA4L3, CPA5, CRACDL, CRYBA1, CSF1R, CSMD3,
CSNK2A2IP, CST1, CST11, CST7, CSTL1, CTXND1, CWH43, CXCR6, CYBB, DAW1, DISP3, DLK1, DLK2, DSG1, EBNA1BP2, EDN2, EFCC1, EGLN2, EPHB3, ERFE, ERICH4, ERVW-1, FAM181B, FAM3D, GABRB1,
GALR3, GDF9, GJB1, GJB3, GJB4, GJD2, GNG8, GNGT2, GPR50, GREP1, GSTT4, GTSF1, H4C3, HLX, HMGB4, HORMAD1, HSPA1L, HVCN1, IFITM10, IGFL3, IHO1, IL7R, ISL2, ISM2, ITGA10,
ITGAM, KATNA1, KCNA5, KCNK15, KCTD4, KLHDC1, KLHL41, KRT17, LAMB4, LIAS, LMX1A, LMX1B, LOC124900192, LY6G6D, MAPKBP1, MAS1, MEIG1, MEOX1, MEP1A, MGAT5B, MSI2, MST1, MTG1, MTRES1, MYOCOS,
NCCRP1, NCF1, NIPAL4, NKX6-2, NOTUM, NPFF, NRSN1, OAS3, OR2J1, OR2Z1, OR4D1, OR52N5, OSER1, OTUD6A, OVCH1, PBOV1, PCDHA11, PDE6C, PENK, PFN4, PIGZ, PLCB3, PLCD4, PLCH2, PLXNC1,
PNLIPRP3, POM121L2, POPDC2, POTEC, PRKCE, PRR23C, PRSS36, PSG9, PSORS1C1, PTER, PTGDR2, PTPN21, RASGEF1B, RBM15B, RHEX, RHOXF2, RNF181, RNF224, ROGDI, RPS8, SAMD7, SELENOO, SERPINE3, SGCA, SH3BP1,
SHCBP1L, SIM2, SLC22A6, SLC28A2, SLC4A5, SLC5A1, SLC7A4, SLX1B, SMIM31, SNORC, SP6, SPMIP9, SRD5A1, SRGN, SYAP1, SYT15, TAPBP, TAS2R19, TBC1D22A, TBX10, TFF2, TGM4, TH, THRAP3, TLX2,
TMEM132D, TMEM179, TMEM88, TMPRSS11A, TMPRSS11D, TMPRSS7, TMSB10, TNFRSF19, TNFSF14, TPCN1, TPPP3, TRIM31, TSC1, UBA7, UMOD, UPB1, USH1G, VTN, VWC2L, WASHC2C, WDR38, ZC3H11D, ZC3HAV1, ZNF554, ZNF831,
ZNF99
